Organism: Homo sapiens
Source: Enrichr library LINCS L1000 Chem Pert
Set type: genes differentially expressed after treatment with a drug or compound
Resource: https://clue.io/

Up-regulated or higher (42):
ABCA5, ABCA6, ACTA2, ADAMTS13, ADCY2, ADK, AKR1C1, AMIGO2, AMMECR1, BTG3, C2, CACNB2, CALU, CCL18, CDK6, CLDN7, CNTN1, CSPG5, CYREN, DDR1, DUX1, EPS8, FEZ2, GOLGB1, HFE,
HLA-DMA, HNRNPL, ITGB3, KLHL21, LYN, NPBWR2, NR2F6, PMP22, PNLIPRP2, RAI14, RAP1GAP, REX1BD, RPS6, SNX6, ST3GAL6, SUGCT, ZNF274

Down-regulated or lower (36):
- ALDOA (aldolase, fructose-bisphosphate A)
- APBA1 (amyloid beta precursor protein binding family A member 1)
- ATP2A3 (ATPase sarcoplasmic/endoplasmic reticulum Ca2+ transporting 3)
- ATP6V0A1 (ATPase H+ transporting V0 subunit a1)
- BRD3OS (BRD3 opposite strand)
- CLEC1B (C-type lectin domain family 1 member B)
- FAM120A (family with sequence similarity 120 member A)
- FKBP1A (FKBP prolyl isomerase 1A)
- HLA-DRA (major histocompatibility complex, class II, DR alpha)
- HSPG2 (heparan sulfate proteoglycan 2)
- HTR5A (5-hydroxytryptamine receptor 5A)
- KIAA0509
- LMO4 (LIM domain only 4)
- LMX1B (LIM homeobox transcription factor 1 beta)
- MAP2K2 (mitogen-activated protein kinase kinase 2)
- ME2 (malic enzyme 2)
- MTMR4 (myotubularin related protein 4)
- NCR3 (natural cytotoxicity triggering receptor 3)
- NPAS2 (neuronal PAS domain protein 2)
- OR10J1 (olfactory receptor family 10 subfamily J member 1)
- PPP1CA (protein phosphatase 1 catalytic subunit alpha)
- PRAMEF11 (PRAME family member 11)
- PSORS1C2 (psoriasis susceptibility 1 candidate 2)
- PTPRF (protein tyrosine phosphatase receptor type F)
- RPAIN (RPA interacting protein)
- RPL7 (ribosomal protein L7)
- RTN3 (reticulon 3)
- TAX1BP1 (Tax1 binding protein 1)
- TCTA (T cell leukemia translocation altered)
- TM4SF1 (transmembrane 4 L six family member 1)
- TXNRD1 (thioredoxin reductase 1)
- WFDC8 (WAP four-disulfide core domain 8)
- ZNF362 (zinc finger protein 362)
- ZNF783 (zinc finger protein 783)
- ZNF787 (zinc finger protein 787)
- ZNHIT3 (zinc finger HIT-type containing 3)

Gene set: CPD003 PC3 6H-kemadrin-10.0
